CPC016 A549 24H-malonoben-10.0
Homo sapiens, Enrichr library LINCS L1000 Chem Pert

Set type: genes differentially expressed after treatment with a drug or compound
Resource: https://clue.io/

Up-regulated or higher (42):
SLC5A6, REX1BD, NRG1, DOCK6, BAHCC1, CES2, BPESC1, CRBN, CLCNKB, BTF3P11, LOC644450, NOTCH2, CTBP2, TRIM13, LSM14A, TCERG1, GGCX, AAGAB, NRF1, ATP6V1C1, ASMT, KCNJ1, GABBR2, ABI2, C2CD5,
GNAT1, RTN3, HUNK, PTMA, ASRGL1, HUS1, SNCA, HEMK1, GREM2, PCDH7, PMP22, FPGS, BMP3, CCKAR, HSD17B11, NPBWR2, PHKB

Down-regulated or lower (63):
ABCA6, ACO2, ADAMTS7, ADCK2, ADGRE3, ARHGDIB, ARL1, ATF5, ATP5MJ, ATP6V1D, ATXN7L1, B3GALT1, BAD, BTD, C2CD2, CA12, CADM4, CALU, CASQ2, CCL5, CCL8, CDC16, CDK7, CHL1, CHRNA4,
CIAPIN1, CNOT4, DCAKD, DCPS, DDX5, DNAJC1, DNAJC9, DSG2, EHMT1, EIF4EBP1, ERBB2, FAT1, FGFR1, FLAD1, FOLH1, FZD7, GALE, GFI1B, GRK3, GTF2E2, GUCY1A2, IPO7, KCND3, LAMA3, MELK,
OR10J1, OXCT1, PGRMC1, PPWD1, SLC35F2, SMC4, STAT5B, STX4, TDRD3, TMEM259, TOR1A, TRAM2, UBE2L6
